Gene list: Niclosamide (olamine)_BT-474
Species: Homo sapiens
Database: Harmonizome dataset Tahoe Therapeutics Tahoe 100M Perturbation Atlas
Description: Niclosamide (olamine) perturbation in BT-474 cell line (Tahoe Therapeutics)
Set type: drug perturbation
Association: gene-drug perturbation associations by differential expression of gene following drug perturbation
Measurement: gene expression by RNA-seq

Increased expression (100):
- NDRG1 (N-myc downstream regulated 1)
- NCOA3 (nuclear receptor coactivator 3)
- GRB10 (growth factor receptor bound protein 10)
- PTMA (prothymosin alpha)
- LUC7L3 (LUC7 like 3 pre-mRNA splicing factor)
- RPL23 (ribosomal protein L23)
- KDM3A (lysine demethylase 3A)
- KMT2E (lysine methyltransferase 2E (inactive))
- TMEM123 (transmembrane protein 123)
- DSTN (destrin, actin depolymerizing factor)
- TRPC4AP (transient receptor potential cation channel subfamily C member 4 associated protein)
- ZNF292 (zinc finger protein 292)
- VEGFA (vascular endothelial growth factor A)
- TPD52 (tumor protein D52)
- DSCAM (DS cell adhesion molecule)
- PPME1 (protein phosphatase methylesterase 1)
- RSRC2 (arginine and serine rich coiled-coil 2)
- ACTG1 (actin gamma 1)
- EEF2 (eukaryotic translation elongation factor 2)
- RPL35A (ribosomal protein L35a)
- MSI2 (musashi RNA binding protein 2)
- RPL37A (ribosomal protein L37a)
- USP3 (ubiquitin specific peptidase 3)
- RBM25 (RNA binding motif protein 25)
- GNPDA1 (glucosamine-6-phosphate deaminase 1)
- SET (SET nuclear proto-oncogene)
- POLD3 (DNA polymerase delta 3, accessory subunit)
- FNBP1L (formin binding protein 1 like)
- PNN (pinin, desmosome associated protein)
- CCNY (cyclin Y)
- FBXL20 (F-box and leucine rich repeat protein 20)
- PDK3 (pyruvate dehydrogenase kinase 3)
- PLEKHA7 (pleckstrin homology domain containing A7)
- HILPDA (hypoxia inducible lipid droplet associated)
- MCL1 (MCL1 apoptosis regulator, BCL2 family member)
- UBA6 (ubiquitin like modifier activating enzyme 6)
- TCEA2 (transcription elongation factor A2)
- EIF4A2 (eukaryotic translation initiation factor 4A2)
- JMJD1C (jumonji domain containing 1C)
- P4HA1 (prolyl 4-hydroxylase subunit alpha 1)
- ICAM1 (intercellular adhesion molecule 1)
- RNF24 (ring finger protein 24)
- CDYL (chromodomain Y like)
- VIPR2 (vasoactive intestinal peptide receptor 2)
- PTPRJ (protein tyrosine phosphatase receptor type J)
- HIF1A (hypoxia inducible factor 1 subunit alpha)
- FCHSD2 (FCH and double SH3 domains 2)
- RIOK3 (RIO kinase 3)
- SF3B2 (splicing factor 3b subunit 2)
- PPP6R3 (protein phosphatase 6 regulatory subunit 3)
- BZW1 (basic leucine zipper and W2 domains 1)
- RAD23B (RAD23 nucleotide excision repair protein B)
- ARHGAP12 (Rho GTPase activating protein 12)
- TNFAIP2 (TNF alpha induced protein 2)
- RTN3 (reticulon 3)
- RICTOR (RPTOR independent companion of MTOR complex 2)
- EEPD1 (endonuclease/exonuclease/phosphatase family domain containing 1)
- FHIP1A (FHF complex subunit HOOK interacting protein 1A)
- DNAJC5 (DnaJ heat shock protein family (Hsp40) member C5)
- HNRNPU (heterogeneous nuclear ribonucleoprotein U)
- TRA2B (transformer 2 beta homolog)
- MGAT5 (alpha-1,6-mannosylglycoprotein 6-beta-N-acetylglucosaminyltransferase)
- GRHL1 (grainyhead like transcription factor 1)
- TRA2A (transformer 2 alpha homolog)
- NEK6 (NIMA related kinase 6)
- POLR2A (RNA polymerase II subunit A)
- NDUFAF6 (NADH:ubiquinone oxidoreductase complex assembly factor 6)
- RPS6 (ribosomal protein S6)
- PACSIN2 (protein kinase C and casein kinase substrate in neurons 2)
- TNRC6A (trinucleotide repeat containing adaptor 6A)
- MED24 (mediator complex subunit 24)
- GPCPD1 (glycerophosphocholine phosphodiesterase 1)
- BIRC3 (baculoviral IAP repeat containing 3)
- NAA25 (N-alpha-acetyltransferase 25, NatB auxiliary subunit)
- RPL37 (ribosomal protein L37)
- TUFT1 (tuftelin 1)
- UVRAG (UV radiation resistance associated)
- WDR45B (WD repeat domain 45B)
- TAF1D (TATA-box binding protein associated factor, RNA polymerase I subunit D)
- RREB1 (ras responsive element binding protein 1)
- EIF3B (eukaryotic translation initiation factor 3 subunit B)
- RPRD2 (regulation of nuclear pre-mRNA domain containing 2)
- TMSB4X (thymosin beta 4 X-linked)
- RYBP (RING1 and YY1 binding protein)
- EPS8 (EGFR pathway substrate 8, signaling adaptor)
- GPD2 (glycerol-3-phosphate dehydrogenase 2)
- RBPJ (recombination signal binding protein for immunoglobulin kappa J region)
- TCN1 (transcobalamin 1)
- PFKFB4 (6-phosphofructo-2-kinase/fructose-2,6-biphosphatase 4)
- GALNT18 (polypeptide N-acetylgalactosaminyltransferase 18)
- MBOAT2 (membrane bound glycerophospholipid O-acyltransferase 2)
- NCOR1 (nuclear receptor corepressor 1)
- MUC6 (mucin 6, oligomeric mucus/gel-forming (gene/pseudogene))
- OGA (O-GlcNAcase)
- ATP2C2 (ATPase secretory pathway Ca2+ transporting 2)
- RLF (RLF zinc finger)
- CALR (calreticulin)
- SRRM2 (serine/arginine repetitive matrix 2)
- RNF149 (ring finger protein 149)
- RSL1D1 (ribosomal L1 domain containing 1)

Decreased expression (100):
- ERBB2 (erb-b2 receptor tyrosine kinase 2)
- ZMYND8 (zinc finger MYND-type containing 8)
- ASPH (aspartate beta-hydroxylase)
- CATSPERB (catsper channel auxiliary subunit beta)
- TRPS1 (transcriptional repressor GATA binding 1)
- CDK12 (cyclin dependent kinase 12)
- ACACA (acetyl-CoA carboxylase alpha)
- ELOVL5 (ELOVL fatty acid elongase 5)
- VMP1 (vacuole membrane protein 1)
- LASP1 (LIM and SH3 protein 1)
- PTPRK (protein tyrosine phosphatase receptor type K)
- EXT1 (exostosin glycosyltransferase 1)
- FTH1 (ferritin heavy chain 1)
- RIMS2 (regulating synaptic membrane exocytosis 2)
- OSMR (oncostatin M receptor)
- CEMIP (cell migration inducing hyaluronidase 1)
- ANKRD36C (ankyrin repeat domain 36C)
- INPP4B (inositol polyphosphate-4-phosphatase type II B)
- THSD4 (thrombospondin type 1 domain containing 4)
- SMYD3 (SET and MYND domain containing 3)
- SRCIN1 (SRC kinase signaling inhibitor 1)
- HMGCS1 (3-hydroxy-3-methylglutaryl-CoA synthase 1)
- HSP90AA1 (heat shock protein 90 alpha family class A member 1)
- CLTC (clathrin heavy chain)
- ITGA2 (integrin subunit alpha 2)
- ITCH (itchy E3 ubiquitin protein ligase)
- NTN4 (netrin 4)
- PHLDB2 (pleckstrin homology like domain family B member 2)
- PBX1 (PBX homeobox 1)
- NEDD4L (NEDD4 like E3 ubiquitin protein ligase)
- GSE1 (Gse1 coiled-coil protein)
- TENM2 (teneurin transmembrane protein 2)
- IGFBP5 (insulin like growth factor binding protein 5)
- RNF19A (ring finger protein 19A, RBR E3 ubiquitin protein ligase)
- GPRC5A (G protein-coupled receptor class C group 5 member A)
- SCD (stearoyl-CoA desaturase)
- S100A9 (S100 calcium binding protein A9)
- PATJ (PATJ crumbs cell polarity complex component)
- ANK3 (ankyrin 3)
- ENAH (ENAH actin regulator)
- TRAPPC9 (trafficking protein particle complex subunit 9)
- TC2N (tandem C2 domains, nuclear)
- RARRES1 (retinoic acid receptor responder 1)
- DUSP16 (dual specificity phosphatase 16)
- NAALADL2 (N-acetylated alpha-linked acidic dipeptidase like 2)
- NF1 (neurofibromin 1)
- DNAH14 (dynein axonemal heavy chain 14)
- S100A8 (S100 calcium binding protein A8)
- ANKRD12 (ankyrin repeat domain 12)
- DSPP (dentin sialophosphoprotein)
- GSK3B (glycogen synthase kinase 3 beta)
- BCAS1 (brain enriched myelin associated protein 1)
- CLIP1 (CAP-Gly domain containing linker protein 1)
- FNDC3A (fibronectin type III domain containing 3A)
- TMC5 (transmembrane channel like 5)
- SHANK2 (SH3 and multiple ankyrin repeat domains 2)
- ARID5B (AT-rich interaction domain 5B)
- CDC42BPA (CDC42 binding protein kinase alpha)
- MT2A (metallothionein 2A)
- CCND1 (cyclin D1)
- PTK2 (protein tyrosine kinase 2)
- PLCB1 (phospholipase C beta 1)
- NRIP1 (nuclear receptor interacting protein 1)
- STRN3 (striatin 3)
- ARFGEF2 (ARF guanine nucleotide exchange factor 2)
- MED13L (mediator complex subunit 13L)
- ABCC3 (ATP binding cassette subfamily C member 3)
- LRBA (LPS responsive beige-like anchor protein)
- CDH15 (cadherin 15)
- TXNRD1 (thioredoxin reductase 1)
- VAV3 (vav guanine nucleotide exchange factor 3)
- PSMD3 (proteasome 26S subunit, non-ATPase 3)
- SLC7A2 (solute carrier family 7 member 2)
- SERPINA3 (serpin family A member 3)
- NFKB1 (nuclear factor kappa B subunit 1)
- SLC38A1 (solute carrier family 38 member 1)
- SERPINB4 (serpin family B member 4)
- IL1RAPL2 (interleukin 1 receptor accessory protein like 2)
- VPS13B (vacuolar protein sorting 13 homolog B)
- RABGAP1L (RAB GTPase activating protein 1 like)
- CD164 (CD164 molecule)
- DOCK5 (dedicator of cytokinesis 5)
- KLF6 (KLF transcription factor 6)
- TTC6 (tetratricopeptide repeat domain 6)
- BPTF (bromodomain PHD finger transcription factor)
- DDX5 (DEAD-box helicase 5)
- ST3GAL1 (ST3 beta-galactoside alpha-2,3-sialyltransferase 1)
- MYOF (myoferlin)
- SERPINB3 (serpin family B member 3)
- TMEM45B (transmembrane protein 45B)
- ALCAM (activated leukocyte cell adhesion molecule)
- PLK2 (polo like kinase 2)
- SEPTIN9 (septin 9)
- HSP90AB1 (heat shock protein 90 alpha family class B member 1)
- FADS2 (fatty acid desaturase 2)
- PRLR (prolactin receptor)
- NCOA7 (nuclear receptor coactivator 7)
- LRP1B (LDL receptor related protein 1B)
- NCOA6 (nuclear receptor coactivator 6)
- AHR (aryl hydrocarbon receptor)
